# PPARG OE MOUSE GSE10192 CREEDSID GENE 2733 UP

Organism: Mus musculus (genes given as human orthologs)
Source: ChEA3 benchmark signatures
Content: genes that go up after a single transcription factor is knocked out, knocked down or overexpressed (GEO study)

Genes (178):
CTF1, NRN1, ADIPOQ, ISLR, RRAS, TMSB4X, S100A13, SULT1A1, CDC42EP2, NAALAD2, GJA1, GJB2, FYB1, GGT5, VEGFC, ANGPT1, NID2, ADAM12, CAV1, IGF1, SCP2, AOC3, NHERF1, GSTA4, TMEM37,
GAS2, MUSTN1, RASGRP2, ORM1, TGFBR3, SULF2, EBF1, CXCL12, EHD3, TNFRSF21, ABI3BP, TSPAN12, SNX18, MPEG1, RARRES2, EMC2, DIO3OS, TLCD2, IL7, CHST7, HSD11B1, IL17D, TMEM86A, ADH1A, SNED1,
PLAAT3, SFRP1, PTN, ACADM, CYB5A, STEAP4, EBF3, LRG1, MFAP5, TNFSF11, GM2A, GLRX, RSPO2, ACTN3, MYL9, GPM6B, MME, TAGLN, RAMP2, KCNMB2, CRLF1, SERPING1, HSPA1B, GLUL, CSAD,
GATB, FSTL1, ECM1, CEBPA, DIPK1A, GINM1, EFEMP2, RAB9A, CAVIN2, ID1, LIMCH1, CDO1, CMBL, IDH1, THBS2, FABP4, FGF7, ASPA, IGFBP4, NAT8, GSTT1, RGCC, DBI, MGST2, PRSS23,
IL15, SUSD2, OMG, FRZB, ERRFI1, MMP13, HRCT1, MCTS1, EXOC3L4, MATN2, EPAS1, SORBS1, C3, RTN4RL1, CALML4, RGS2, ORM2, CLU, AMY1A, HIGD1C, PF4, GPX8, TUBA1C, NIPSNAP1, MARCKSL1,
CD24, FXYD1, SYNM, OTOR, PCOLCE2, GDPD2, HSPB6, SPARCL1, PPP1R3C, FGFRL1, PLPP3, OGN, ARSJ, SPACA3, G0S2, PLIN4, DPEP1, FOXC1, FAP, ENPEP, MRPS6, S100A4, SLC5A3, MGST3, GGH,
CIRBP, HP, KNG1, EPHX2, IL1RN, ADGRF5, ID4, SLC22A2, NDUFV3, PAPPA, LTBP2, VKORC1, ARHGDIB, AGT, VEGFD, OLFML2B, GDA, RSPO3, COXFA4, DUSP22, TIMP4, PABIR2, ALDH3A1, EVA1A, CNDP1,
CAMP, VCAM1, LPL
